CPC016 MCF7 6H-cyclopiazonic acid-10.0
Homo sapiens, Enrichr library LINCS L1000 Chem Pert

Set type: genes differentially expressed after treatment with a drug or compound
Resource: https://clue.io/

Up-regulated or higher (92):
- ACP1 (acid phosphatase 1)
- ACP2 (acid phosphatase 2, lysosomal)
- ADH5 (alcohol dehydrogenase 5 (class III), chi polypeptide)
- AKR1C2 (aldo-keto reductase family 1 member C2)
- ALG12 (ALG12 alpha-1,6-mannosyltransferase)
- APOL3 (apolipoprotein L3)
- APOL5 (apolipoprotein L5)
- ARID4B (AT-rich interaction domain 4B)
- ASRGL1 (asparaginase and isoaspartyl peptidase 1)
- ATP11B (ATPase phospholipid transporting 11B (putative))
- BAP1 (BRCA1 associated deubiquitinase 1)
- BATF (basic leucine zipper ATF-like transcription factor)
- BAZ2A (bromodomain adjacent to zinc finger domain 2A)
- BCKDK (branched chain keto acid dehydrogenase kinase)
- BCL10 (BCL10 immune signaling adaptor)
- BRD3OS (BRD3 opposite strand)
- BTF3P11 (basic transcription factor 3 pseudogene 11)
- BUB1 (BUB1 mitotic checkpoint serine/threonine kinase)
- C5 (complement C5)
- CA14 (carbonic anhydrase 14)
- CACNA1D (calcium voltage-gated channel subunit alpha1 D)
- CBLL1 (Cbl proto-oncogene like 1)
- CCDC144A (coiled-coil domain containing 144A)
- CCKAR (cholecystokinin A receptor)
- CDC20 (cell division cycle 20)
- CDHR1 (cadherin related family member 1)
- CDKL1 (cyclin dependent kinase like 1)
- CEP76 (centrosomal protein 76)
- CHN2 (chimerin 2)
- CHST5 (carbohydrate sulfotransferase 5)
- CLCNKB (chloride voltage-gated channel Kb)
- CLOCK (clock circadian regulator)
- CORIN (corin, serine peptidase)
- CPD (carboxypeptidase D)
- CRBN (cereblon)
- CREB1 (cAMP responsive element binding protein 1)
- CROCC (ciliary rootlet coiled-coil, rootletin)
- CRTAP (cartilage associated protein)
- CZIB (CXXC motif containing zinc binding protein)
- DECR2 (2,4-dienoyl-CoA reductase 2)
- DGLUCY (D-glutamate cyclase)
- DNMT3L (DNA methyltransferase 3 like)
- DSG2 (desmoglein 2)
- ENTPD1 (ectonucleoside triphosphate diphosphohydrolase 1)
- EPN2 (epsin 2)
- EPOR (erythropoietin receptor)
- ERLIN1 (ER lipid raft associated 1)
- ESR2 (estrogen receptor 2)
- ETV5 (ETS variant transcription factor 5)
- FBXL12 (F-box and leucine rich repeat protein 12)
- FDFT1 (farnesyl-diphosphate farnesyltransferase 1)
- FERRY3 (FERRY endosomal RAB5 effector complex subunit 3)
- FOXE1 (forkhead box E1)
- FOXF1 (forkhead box F1)
- FRS3 (fibroblast growth factor receptor substrate 3)
- GADD45A (growth arrest and DNA damage inducible alpha)
- GDI2 (GDP dissociation inhibitor 2)
- GNL3L (G protein nucleolar 3 like)
- GPC4 (glypican 4)
- GPRASP1 (G protein-coupled receptor associated sorting protein 1)
- GRID2 (glutamate ionotropic receptor delta type subunit 2)
- GTF2H2B (general transcription factor IIH subunit 2B (pseudogene))
- GUF1 (GTP binding elongation factor GUF1)
- HBEGF (heparin binding EGF like growth factor)
- HCG9 (HLA complex group 9)
- HDC (histidine decarboxylase)
- HERC6 (HECT and RLD domain containing E3 ubiquitin protein ligase family member 6)
- HSD17B11 (hydroxysteroid 17-beta dehydrogenase 11)
- IGF1R (insulin like growth factor 1 receptor)
- IL15 (interleukin 15)
- ITGA2B (integrin subunit alpha 2b)
- MAIP1 (matrix AAA peptidase interacting protein 1)
- MARS1 (methionyl-tRNA synthetase 1)
- MATCAP2 (microtubule associated tyrosine carboxypeptidase 2)
- NEU2 (neuraminidase 2)
- NPM1 (nucleophosmin 1)
- PKP3 (plakophilin 3)
- PLS1 (plastin 1)
- PLXNB1 (plexin B1)
- POLE2 (DNA polymerase epsilon 2, accessory subunit)
- PRKAG2 (protein kinase AMP-activated non-catalytic subunit gamma 2)
- PTPRC (protein tyrosine phosphatase receptor type C)
- REX1BD (required for excision 1-B domain containing)
- RPA2 (replication protein A2)
- SDHAF3 (succinate dehydrogenase complex assembly factor 3)
- SNCA (synuclein alpha)
- SOX11 (SRY-box transcription factor 11)
- SSBP2 (single stranded DNA binding protein 2)
- TAPBPL (TAP binding protein like)
- TMEM39B (transmembrane protein 39B)
- TPM1 (tropomyosin 1)
- TRIM13 (tripartite motif containing 13)

Down-regulated or lower (27):
- ADCK2 (aarF domain containing kinase 2)
- MAPKBP1 (mitogen-activated protein kinase binding protein 1)
- TFDP1 (transcription factor Dp-1)
- ADAMTS7 (ADAM metallopeptidase with thrombospondin type 1 motif 7)
- ZNF148 (zinc finger protein 148)
- TSPAN4 (tetraspanin 4)
- ANKRA2 (ankyrin repeat family A member 2)
- MFNG (MFNG O-fucosylpeptide 3-beta-N-acetylglucosaminyltransferase)
- EVL (Enah/Vasp-like)
- AHCYL2 (adenosylhomocysteinase like 2)
- PSMC6 (proteasome 26S subunit, ATPase 6)
- ZNF586 (zinc finger protein 586)
- ZNF451 (zinc finger protein 451)
- KIF18B (kinesin family member 18B)
- BSPRY (B-box and SPRY domain containing)
- HFE (homeostatic iron regulator)
- KNOP1 (lysine rich nucleolar protein 1)
- EML3 (EMAP like 3)
- DPY19L2P2 (DPY19L2 pseudogene 2)
- NR1H2 (nuclear receptor subfamily 1 group H member 2)
- COL4A1 (collagen type IV alpha 1 chain)
- CD81 (CD81 molecule)
- CXCR1 (C-X-C motif chemokine receptor 1)
- PPP1R17 (protein phosphatase 1 regulatory subunit 17)
- CDH2 (cadherin 2)
- LINC01565 (long independently transcribed non-coding RNA 1565)
- NOSIP (nitric oxide synthase interacting protein)
